# Sarcoma Sarcoma Tumor GSE54729

Organism: Homo sapiens
Source: Enrichr library RNA-Seq Disease Gene and Drug Signatures from GEO
Set type: genes differentially expressed between conditions of a GEO RNA-seq study
Resource: http://www.ncbi.nlm.nih.gov/geo/

Up-regulated or higher (496):
TNPO1, RPL17, NMRK2, MDM2, SYNE1, HEXB, RHOA, HLA-C, VEGFA, SF3B1, ASTN2, TPT1, RPS6, RPL7A, MT-ND4, OGT, COL4A1, FLNA, TM9SF2, MMP14, RACK1, GRN, CYCS, PPARGC1A, CPD,
CDS2, HSP90AA1, HNRNPU, HEXA, CR1, ITGAV, DDX5, DAB2, CST2, RPL37A, RPS8, RAP2A, XPOT, FTL, HDLBP, ABCC9, PICALM, MT-ND5, BLTP1, TMED2, USP34, PTPRM, RPL6, SCARB2, ITM2B,
SACS, CD59, RPN1, UBB, PMP22, COX6A1, SMAD2, GNPTAB, CP, STAG2, STOM, PARP14, PEBP1, BMPR2, DBI, CAST, SPARC, PTMA, WASHC4, EEF2, TRIM63, LAMP2, SMG1P1, ZEB2, VIM,
PRKAG2, TRIO, CFAP54, EEF2K, ARMCX2, MYL6, PTPRG, TXNIP, TLN1, NOPCHAP1, ABR, CANX, COL1A2, B2M, COL4A2, COL12A1, AKAP9, MCL1, FBN1, UHMK1, TRIP12, VPS35, SPTBN1, ORC4, BIRC6,
AC010970, AHNAK, SYNE2, HLA-B, HLA-DRA, PRUNE2, TBC1D8B, TUBA1B, RB1CC1, CLIP4, NPC1, TULP4, HLA-A, CTSB, SULF2, DKK3, PTTG1IP, ANGPTL2, CNOT1, HNRNPH1, GAPDH, PGK1, ABHD2, RPL26, FRK,
TRAM1, BCAT1, PFKP, LAMB2, GOLGA4, TMSB4X, RPS11, VMP1, EEA1, CFLAR, CTSL, CAPN2, MYOF, NPM1, ADGRG1, KTN1, XRCC5, MIPOL1, MYH9, RAB7A, UPP1, PSD3, CALM2, SOD2, PLLP,
PLXDC2, MT-ND1, ACP5, ZNF207, YBX1, ITGA1, ATM, C1R, EIF4A1, MCAM, M6PR, GNS, LAMP1, PKM, OLFML2A, STS, PLCG2, CALU, SV2B, S100A6, RPAP2, FBXO32, CTNNB1, CAP1, CTSK,
PAM, CLU, CD164, GNA13, LOXL4, HSPA8, PTGDS, MACF1, RMND5A, PROS1, SULT1B1, CORO1C, ACSL4, CCNG1, CDC50A, PKD1L2, MT-ATP6, NPB, CD55, HSPA12A, ACTB, POSTN, KIF5B, CYSLTR1, MTRNR2L4,
SELENOP, HSP90B1, SAT1, TRPM7, CLIC4, ZC3H11A, OGA, FAT1, LRRK2, CTSF, SET, TAOK1, SCD, MORC4, NAP1L1, VPS13C, NPC2, ABCA1, SLK, VCAN, PLA2G7, RPS3A, TACC2, CTTN, COL14A1,
UTRN, ALDH4A1, YWHAZ, HLA-DPA1, FAM241A, RNF103, ZNF91, ATP6V1A, PLPP3, RHOQ, SEC31A, COL3A1, CRYAB, SMG1P3, AHR, TMEM45A, ASPH, GPX3, LPP, IL6ST, IGFBP7, IGF2R, RRAGD, DNAJC10, IFI16,
STX7, LAMC1, ACTG1, MLEC, CYP17A1, CD68, TFPI, CCND1, CALM1, RNF213, HSP90AB1, PGM2L1, MAGED2, KDR, RHOBTB3, CST3, OMG, ITPR2, INSR, CHD4, SPAG9, MT-CYB, ACTR3, LAMA4, TRAK2,
EIF4A2, TNS3, ARHGEF12, DDB1, MATR3, GPNMB, SLC20A1, LIMA1, ABCB5, TTC3, MSN, SETX, GDI2, RPS24, NUCKS1, MT-CO3, CFH, N4BP2L2, NUFIP2, ERC2, RPL13A, AFF4, MMP2, OSBPL8, THY1,
SLC38A1, CALD1, RPLP0, HSPA9, CFAP61, PCNX1, MYO1B, BABAM2, STT3B, UBR4, RGS5, NACA, CAPG, SLC25A3, PJA2, PSAP, PPIA, OS9, P4HB, RPS4X, PABPC1, IQGAP1, DST, EZR, MDK,
EEF1A1, MYL12B, TPM4, STAT2, CST1, NCOA4, ATP5F1A, GOLGB1, LARP4, ATP5F1B, ZNF664, TCF4, APOE, PRKAR1A, NEDD4, FTH1, TNS1, GLUL, FTO, TXNRD1, SCARB1, WSB1, MAP1B, MTUS1, RPL12,
TIMP2, TACC1, MTRNR2L11, SERF2, UBE2D3, SLC41A3, COL6A3, RPL15, RIMBP3C, MT-CO2, HK2, KIAA1328, RPL5, SMG1, SFT2D2, ANKRD36, RPS20, SULT1C2, COPB1, PDXDC1, HHATL, AKAP13, VPS13D, CTNNA1, COPA,
ITGB1, CD74, LNPEP, MYL9, HLA-E, TSPAN3, ENO1, PRL, PEAK1, UBC, ANXA1, RPL7, HLA-DQA1, APLP2, DDX3X, RPL3, CNN3, UACA, HNRNPC, NCKAP1, USP9X, FNIP2, RPL19, IVNS1ABP, EIF5,
CPVL, HUWE1, CAND1, IGFN1, ZNF106, ANXA5, MTRNR2L1, FLT1, RPS17, SQSTM1, ASAH1, PPFIBP2, PFKFB2, SPRING1, OSBPL10, WNK1, KMT2C, MBP, ATP13A3, NUDT4, HLA-G, CD46, VAT1, RPL41, PRKDC,
HERC1, JAK1, GPD2, KPNA5, BZW1, SCAF11, RBM39, SERINC1, ZBTB20, TMTC1, BLOC1S6, ZMAT3, DCBLD2, ATP6V1B2, CLTC, DDR2, ERBIN, SLC16A7, TMBIM6, AHNAK2, MTRNR2L8, RPL4, HECTD1, MTRNR2L6, EIF4G2,
MAN2A1, NOTCH2, DYNC1H1, SON, RPS27, DDX17, FN1, FSTL1, CALR, UQCRB, TPR, RNF13, SPARCL1, PSG9, LDHB, RPS23, EPS8, PARM1, EIF3C, ANXA2, AP000769, PCBD1, RANBP2, DDX6, HNRNPK,
PDIA3, SPTAN1, INHBE, ZFAND5, NKTR, EIF4B, EEF1G, COPB2, OSTM1, APP, NABP1, HIF1A, CD63, MT-CO1, UBR5, SPP1, SLC40A1, TMSB10, MTRNR2L10, MAP3K2, CTSD

Down-regulated or lower (497):
ABRA, AC005943, AC013439, AC013461, AC013467, AC066615, AC096949, ACHE, ACTA1, ACTC1, ACTG1P19, ACTN2, AD000091, ADAMTS19, ADH1B, ADH1C, ADPRHL1, ADSS1, AF121897, AGBL1, AGL, AGMAT, AKAP6, AL513122, ALPK2,
AMHR2, AMIGO1, AMOT, AMPD1, ANK1, ANKRD1, ANKRD2, ANKRD23, ANO5, APOBEC2, APOD, AQP4, AQP7, ARHGAP36, ARPP21, ART1, ART3, ART5, ASB10, ASB11, ASB12, ASB14, ASB15, ASB2, ASB4,
ASPNAT, ATOH7, ATOH8, ATP1A2, ATP1B4, ATP2A1, ATP2A2, ATP2B2, BCAP31P2, BEST3, C10orf71, C14orf180, C14orf39, C21orf140, C7orf33, CA3, CA8, CACNA1S, CACNA2D1, CACNA2D3, CACNB1, CACNG1, CACNG6, CALML6, CAMK2A,
CAMK2B, CAND2, CAP2, CAPN3, CAPN6, CARNS1, CASQ1, CASQ2, CASTOR2, CASTOR3P, CAV3, CAVIN4, CCNL2P1, CCR3, CDNF, CEP85, CERS1, CFAP126, CFAP46, CFD, CFL2, CH17-472G23, CHRNA10, CHRND, CHRNG,
CIDEC, CILP, CIMIP2B, CKM, CLCN1, CLIC5, CLNS1AP1, CMTM5, CMYA5, CNKSR1, CNTFR, CNTNAP4, COLGALT2, COLQ, COQ8A, CORO6, COX6A2, CPT1B, CSF3, CSRP3, CTD-2587H24, CTNNA3, CTXN3, CUTC, CYP2J2,
DAPK2, DCN, DCT, DDIT4L, DDN, DEPTOR, DES, DHRS7C, DLK1, DMD, DMPK, DNAJB5, DOK5, DPF3, DPT, DUSP13B, DUSP26, DUSP29, E2F8, EDN3, EEF1A2, EEF1DP5, EGF, EMILIN3, ENO3,
EPHA7, ERBB4, EXTL1, FABP7, FAM181A, FAM184B, FBP2, FBXO40, FGF6, FHIP1A, FHL1, FHL3, FLYWCH1P1, FMO2, FNDC5, FREM2, FSD2, FTH1P20, FXYD1, GAMT, GAS2L2, GDF10, GMPR, GOLGA6C, GOLGA6D,
GPAT3, GPD1, GRIA2, GRIP2, HBA1, HBA2, HBB, HCFC1R1, HJV, HMCN2, HNRNPA1P70, HRC, HSPB3, HSPB6, HSPB7, HSPE1P4, HYAL4, IDH2, IDI2, IL12RB2, IL17D, INPP5J, ITGB1BP2, ITGB6, ITIH6,
ITLN1, JPH1, JPH2, KBTBD12, KBTBD13, KCNA2, KCNA5, KCNA7, KCNJ12, KCNQ5, KCNT1, KCTD8, KERA, KLHL30, KLHL31, KLHL34, KLHL38, KLHL40, KLHL41, KRT17P4, KRT31, KY, LAD1, LDB3, LGR5,
LMCD1, LMO1, LMOD1, LMOD2, LMOD3, LRP1B, LRRC14B, LRRC2, LRRC20, LRRC37A7P, LRRC38, LRRC39, LRRTM3, LRTM1, LSMEM1, LSMEM2, MAFA, MAP4, MAPK12, MB, MEF2C, MEOX1, MFAP5, MLF1, MLIP,
MMP27, MN1, MRLN, MSS51, MSTN, MT1X, MTND6P4, MUSTN1, MYADML2, MYBPC1, MYBPC2, MYBPH, MYH1, MYH16, MYH2, MYH3, MYH6, MYH7, MYH7B, MYH8, MYL1, MYL11, MYL2, MYL3, MYL6B,
MYLK2, MYLK4, MYO18B, MYOC, MYOD1, MYOG, MYOM1, MYOM2, MYOM3, MYOT, MYOZ1, MYOZ2, MYOZ3, MYPN, NAP1L2, NCAM1, NEB, NEFM, NEK10, NEU4, NEURL1, NEXN, NKAIN1, NPM1P8, NPR3,
NRAP, NT5C1A, NTF4, OBSCN, OFD1P4Y, OLFM1, OR7E47P, OSTN, P2RX5, P2RX6, P2RX6P, P2RY2, PACSIN3, PADI2, PAIP2B, PAQR9, PAX7, PCBP4, PDE4DIP, PDE4DIPP1, PDLIM3, PDZRN3, PEBP4, PENK, PERM1,
PFKFB1, PGAM2, PHKG1, PI16, PKDCC, PKIA, PKP1, PLAAT1, PLCD4, PLCH1, PLIN1, PLN, PLPP7, POPDC3, PPDPFL, PPM1J, PPP1R1A, PPP1R27, PPP1R3A, PPP1R3C, PPP3R2, PRKAG3, PRKCQ, PRR32, PRRT4,
PRSS42P, PRSS44P, PRSS45P, PRSS46P, PRSS50, PRSS56, PTGES3L-AARSD1, PYGM, RALYL, RBFOX1, RBM24, RBM38, RET, RGS9BP, RHOXF2, RIIAD1, RNF144B, RP11-159H10, RP11-178C3, RP11-181C21, RP11-184J23, RP11-210H10, RP11-259P15, RP11-297L17, RP11-33E24,
RP11-345K20, RP11-346M5, RP11-438L7, RP11-451G4, RP11-486O13, RP11-64B16, RP11-745O10, RP11-799D4, RP11-96L14, RP5-966M1, RPL3L, RPL41P2, RPL7P27, RPL7P3, RPL9P16, RPS20P21, RPS27P29, RSPO3, RTN2, RTP2, RTP3, RXRG, RYR1, RYR3, S100A1,
SAA1, SCN7A, SCT, SCX, SDAD1P4, SEMA6C, SERPINA5, SGCG, SH2D1B, SH3BGR, SH3RF2, SHISA4, SIX6, SLC20A2, SLC22A3, SLC24A3, SLC25A4, SLC26A9, SLC27A6, SLC29A2, SLC2A4, SLC36A2, SLC38A3, SLC8A3, SLCO5A1,
SLN, SLPI, SMCO1, SMOC2, SMPX, SMTNL1, SMTNL2, SMYD1, SPAM1, SPTB, SRL, ST6GALNAC1, ST8SIA2, STAC3, STYXL2, SVIL, SYNC, SYNM, SYNPO, SYNPO2, SYNPO2L, SYPL2, TAL2, TATDN2P3, TCAP,
TCEA3, TECRL, TEF, TINAG, TMEM108, TMEM38A, TMEM52, TMOD4, TNMD, TNNC1, TNNC2, TNNI1, TNNI2, TNNI3, TNNT1, TNNT3, TNXB, TP63, TPM2, TPM3, TRARG1, TRDN, TRIM54, TRIM7, TRIP10,
TSLP, TSPAN7, TUBA8, TXLNB, TYRP1, UCHL1, UCP3, UGT3A1, UNC13C, UNC45B, UPK3A, USP13, VGLL2, VIT, WI2-1896O14, XIRP1, XIRP2, XPO4, YBX2, YIPF7, ZBTB16, ZNF853

Study: GSE54729
